Lucanthone_SNU-423
Homo sapiens, Harmonizome dataset Tahoe Therapeutics Tahoe 100M Perturbation Atlas

Lucanthone perturbation in SNU-423 cell line (Tahoe Therapeutics)

Set type: drug perturbation
Association: gene-drug perturbation associations by differential expression of gene following drug perturbation
Measurement: gene expression by RNA-seq

Increased expression (100):
- SOD2 (superoxide dismutase 2)
- MYH9 (myosin heavy chain 9)
- VEGFA (vascular endothelial growth factor A)
- TRIO (trio Rho guanine nucleotide exchange factor)
- MSN (moesin)
- FNDC3B (fibronectin type III domain containing 3B)
- DCBLD2 (discoidin, CUB and LCCL domain containing 2)
- SPARC (secreted protein acidic and cysteine rich)
- VCL (vinculin)
- USP9X (ubiquitin specific peptidase 9 X-linked)
- TNIP1 (TNFAIP3 interacting protein 1)
- NAV2 (neuron navigator 2)
- RB1CC1 (RB1 inducible coiled-coil 1)
- CCNL1 (cyclin L1)
- FRMD4A (FERM domain containing 4A)
- IGFN1 (immunoglobulin like and fibronectin type III domain containing 1)
- SPAG9 (sperm associated antigen 9)
- HUWE1 (HECT, UBA and WWE domain containing E3 ubiquitin protein ligase 1)
- HIVEP2 (HIVEP zinc finger 2)
- DIAPH3 (diaphanous related formin 3)
- DST (dystonin)
- ITGB1 (integrin subunit beta 1)
- STAT1 (signal transducer and activator of transcription 1)
- FN1 (fibronectin 1)
- ATP13A3 (ATPase 13A3)
- TENT5A (terminal nucleotidyltransferase 5A)
- SDC4 (syndecan 4)
- HDAC9 (histone deacetylase 9)
- RTN4 (reticulon 4)
- MYOF (myoferlin)
- MKI67 (marker of proliferation Ki-67)
- AFDN (afadin, adherens junction formation factor)
- VMP1 (vacuole membrane protein 1)
- HNRNPA1 (heterogeneous nuclear ribonucleoprotein A1)
- GOLGA4 (golgin A4)
- HNRNPA2B1 (heterogeneous nuclear ribonucleoprotein A2/B1)
- CADM1 (cell adhesion molecule 1)
- DENND5A (DENN domain containing 5A)
- CENPF (centromere protein F)
- HSP90AB1 (heat shock protein 90 alpha family class B member 1)
- TXNRD1 (thioredoxin reductase 1)
- GLS2 (glutaminase 2)
- GBE1 (1,4-alpha-glucan branching enzyme 1)
- KDM6A (lysine demethylase 6A)
- LCOR (ligand dependent nuclear receptor corepressor)
- TSC22D2 (TSC22 domain family member 2)
- IGF2BP2 (insulin like growth factor 2 mRNA binding protein 2)
- FNIP1 (folliculin interacting protein 1)
- JMJD1C (jumonji domain containing 1C)
- FLNA (filamin A)
- NPM1 (nucleophosmin 1)
- RLIM (ring finger protein, LIM domain interacting)
- TM9SF3 (transmembrane 9 superfamily member 3)
- COL8A1 (collagen type VIII alpha 1 chain)
- PHLDB2 (pleckstrin homology like domain family B member 2)
- MAPK8 (mitogen-activated protein kinase 8)
- ZFAND3 (zinc finger AN1-type containing 3)
- SPTBN1 (spectrin beta, non-erythrocytic 1)
- WDR43 (WD repeat domain 43)
- COPA (coat protein complex I subunit alpha)
- CKAP5 (cytoskeleton associated protein 5)
- NEDD4L (NEDD4 like E3 ubiquitin protein ligase)
- CREBRF (CREB3 regulatory factor)
- PGM3 (phosphoglucomutase 3)
- EPB41L2 (erythrocyte membrane protein band 4.1 like 2)
- OGA (O-GlcNAcase)
- ACTR3 (actin related protein 3)
- NEK7 (NIMA related kinase 7)
- EDIL3 (EGF like and discoidin domains 3)
- TPM3 (tropomyosin 3)
- EEF1A1 (eukaryotic translation elongation factor 1 alpha 1)
- YWHAQ (tyrosine 3-monooxygenase/tryptophan 5-monooxygenase activation protein theta)
- POTEF (POTE ankyrin domain family member F)
- WTAP (WT1 associated protein)
- NCAPG2 (non-SMC condensin II complex subunit G2)
- PRELID2 (PRELI domain containing 2)
- USP47 (ubiquitin specific peptidase 47)
- NRIP1 (nuclear receptor interacting protein 1)
- DSCAM (DS cell adhesion molecule)
- NFAT5 (nuclear factor of activated T cells 5)
- SETD5 (SET domain containing 5)
- NCKAP1 (NCK associated protein 1)
- ACSL3 (acyl-CoA synthetase long chain family member 3)
- ANO6 (anoctamin 6)
- USP12 (ubiquitin specific peptidase 12)
- SDK1 (sidekick cell adhesion molecule 1)
- YTHDC1 (YTH N6-methyladenosine RNA binding protein C1)
- LAMP2 (lysosome associated membrane protein 2)
- SYNCRIP (synaptotagmin binding cytoplasmic RNA interacting protein)
- EPS8 (EGFR pathway substrate 8, signaling adaptor)
- WAC (WW domain containing adaptor with coiled-coil)
- CRY1 (cryptochrome circadian regulator 1)
- FRMD5 (FERM domain containing 5)
- UBR5 (ubiquitin protein ligase E3 component n-recognin 5)
- RANBP9 (RAN binding protein 9)
- CALD1 (caldesmon 1)
- PICALM (phosphatidylinositol binding clathrin assembly protein)
- CYLD (CYLD lysine 63 deubiquitinase)
- OPTN (optineurin)
- NR3C1 (nuclear receptor subfamily 3 group C member 1)

Decreased expression (100):
- GAPDH (glyceraldehyde-3-phosphate dehydrogenase)
- VIM (vimentin)
- FTL (ferritin light chain)
- TPT1 (tumor protein, translationally-controlled 1)
- IGFBP3 (insulin like growth factor binding protein 3)
- IER3 (immediate early response 3)
- AKAP12 (A-kinase anchoring protein 12)
- MT2A (metallothionein 2A)
- NDRG1 (N-myc downstream regulated 1)
- MARCKS (myristoylated alanine rich protein kinase C substrate)
- RPS6 (ribosomal protein S6)
- HSP90B1 (heat shock protein 90 beta family member 1)
- HLA-B (major histocompatibility complex, class I, B)
- HSPA5 (heat shock protein family A (Hsp70) member 5)
- CD44 (CD44 molecule (IN blood group))
- ZMYND8 (zinc finger MYND-type containing 8)
- HLA-A (major histocompatibility complex, class I, A)
- BTG1 (BTG anti-proliferation factor 1)
- BICC1 (BicC family RNA binding protein 1)
- GLIS3 (GLIS family zinc finger 3)
- TMSB10 (thymosin beta 10)
- RPS8 (ribosomal protein S8)
- EIF1 (eukaryotic translation initiation factor 1)
- BASP1 (brain abundant membrane attached signal protein 1)
- RAI14 (retinoic acid induced 14)
- PNRC1 (proline rich nuclear receptor coactivator 1)
- ENO1 (enolase 1)
- RPLP1 (ribosomal protein lateral stalk subunit P1)
- CANX (calnexin)
- RPL12 (ribosomal protein L12)
- RPS24 (ribosomal protein S24)
- IFI16 (interferon gamma inducible protein 16)
- PGK1 (phosphoglycerate kinase 1)
- ANXA2 (annexin A2)
- RPLP0 (ribosomal protein lateral stalk subunit P0)
- GNAS (GNAS complex locus)
- TANC2 (tetratricopeptide repeat, ankyrin repeat and coiled-coil containing 2)
- SCD (stearoyl-CoA desaturase)
- SLC38A1 (solute carrier family 38 member 1)
- SQSTM1 (sequestosome 1)
- P4HA1 (prolyl 4-hydroxylase subunit alpha 1)
- ADM (adrenomedullin)
- ACTG1 (actin gamma 1)
- STC1 (stanniocalcin 1)
- IFITM3 (interferon induced transmembrane protein 3)
- PLIN2 (perilipin 2)
- RPL36A (ribosomal protein L36a)
- ITGA2 (integrin subunit alpha 2)
- AGAP1 (ArfGAP with GTPase domain, ankyrin repeat and PH domain 1)
- RACK1 (receptor for activated C kinase 1)
- RPL35A (ribosomal protein L35a)
- RPL37A (ribosomal protein L37a)
- WSB1 (WD repeat and SOCS box containing 1)
- RPL19 (ribosomal protein L19)
- RPS23 (ribosomal protein S23)
- MAGI2 (membrane associated guanylate kinase, WW and PDZ domain containing 2)
- IFIT3 (interferon induced protein with tetratricopeptide repeats 3)
- LDHA (lactate dehydrogenase A)
- LOX (lysyl oxidase)
- VDAC1 (voltage dependent anion channel 1)
- RPS13 (ribosomal protein S13)
- PLOD2 (procollagen-lysine,2-oxoglutarate 5-dioxygenase 2)
- SFRP1 (secreted frizzled related protein 1)
- RPS12 (ribosomal protein S12)
- ERO1A (endoplasmic reticulum oxidoreductase 1 alpha)
- LOC112694756 (uncharaterized LOC112694756)
- RPL7A (ribosomal protein L7a)
- HLA-E (major histocompatibility complex, class I, E)
- NAP1L1 (nucleosome assembly protein 1 like 1)
- RPS3 (ribosomal protein S3)
- RPL31 (ribosomal protein L31)
- P4HB (prolyl 4-hydroxylase subunit beta)
- CTSB (cathepsin B)
- RPL37 (ribosomal protein L37)
- FTH1 (ferritin heavy chain 1)
- RPS19 (ribosomal protein S19)
- RPL27A (ribosomal protein L27a)
- RPL5 (ribosomal protein L5)
- ARHGAP5 (Rho GTPase activating protein 5)
- TGFBI (transforming growth factor beta induced)
- RPS27A (ribosomal protein S27a)
- CAVIN1 (caveolae associated protein 1)
- RPS10 (ribosomal protein S10)
- ARL4C (ARF like GTPase 4C)
- RPLP2 (ribosomal protein lateral stalk subunit P2)
- SLC38A2 (solute carrier family 38 member 2)
- UGCG (UDP-glucose ceramide glucosyltransferase)
- TXNIP (thioredoxin interacting protein)
- RPS29 (ribosomal protein S29)
- ERRFI1 (ERBB receptor feedback inhibitor 1)
- P4HA2 (prolyl 4-hydroxylase subunit alpha 2)
- LRRFIP1 (LRR binding FLII interacting protein 1)
- RPL32 (ribosomal protein L32)
- CTSD (cathepsin D)
- ARID1B (AT-rich interaction domain 1B)
- RPS4X (ribosomal protein S4 X-linked)
- KDM5B (lysine demethylase 5B)
- FOXP1 (forkhead box P1)
- RPL35 (ribosomal protein L35)
- RPL36 (ribosomal protein L36)
